Decoding Rna Roadmap Discovery GSE85727 1
Mus musculus, Enrichr library RNAseq Automatic GEO Signatures Mouse

Study: GSE85727
Set type: genes differentially expressed between conditions of a GEO RNA-seq study

Up-regulated or higher (250):
1700001K19Rik, 1700066M21Rik, 4930503L19Rik, Acbd5, Actr2, Acvr2a, Adarb1, Add2, Akt3, Ankrd28, Arhgap18, Arhgap29, Arhgef3, Arl4c, Aspdh, Atcay, Atf4, Atp11b, Atp11c, Atxn7, Bahcc1, BC034090, Bclaf1, Bmi1, Ca2,
Capn7, Ccdc150, Ccdc88a, Ccnd1, Cdc42bpa, Cdca4, Cdk17, Cdkn1b, Cdkn2aip, Cep70, Cep76, Cep83, Cep95, Cetn4, Cgas, Chm, Chml, Cnot6, Cntln, Cpa1, Creb1, Crebzf, Crmp1, Cttnbp2nl, Dach1,
Dcun1d1, Ddb2, Dek, Dennd6a, Dgkh, Cit, Dmxl1, Dock1, Dock11, E2f2, E2f7, Eef1akmt2, Eeig1, Efr3b, Eif5a2, Epb41l1, Esco1, Evi5, Exoc5, Fam111a, Fam241a, Fam78b, Fam89a, Fancb, Far1,
Fbl-ps2, Fbxo48, Fermt2, Fnip1, Fnip2, Fosl1, Foxn2, Gabpa, Gm10778, Gm14295, Gm14418, Gm17084, Gm20482, Gm8203, Gorab, Gpd2, Gpnmb, Gpr22, Gtf2h1, Hmgb1, Hpcal1, Hs3st3a1, Hycc2, Ifit2, Igflr1,
Inf2, Ints6l, Irx1, Itsn2, Jak2, Kbtbd6, Klc1, Klf12, Klhl11, Klhl32, Ksr2, Lats2, Lcorl, Lin7c, Lpar4, Lrp8, Luc7l3, Malt1, Map4k3, Map4k5, Mex3c, Mib1, Mrip-ps, Msl2, Mtmr12,
Mtss1, Myb, Mybl1, Mysm1, N4bp1, Nemf, Nhs, Nid2, Nin, Nostrin, Nrn1, Nsmf, Ntn1, Nup210, Nxt2, Osbpl6, Pan3, Pbx3, Pcdhga9, Pcdhgb2, Pcf11, Pdcd10, Pdcd5-ps, Pde3b, Pde4c,
Pigh, Pik3r3, Plau, Plcxd2, Plekhh1, Pola2, Ppp1r15b, Ppp1r2, Ppp4r3b, Prrg3, Ptbp3, Ptpn12, Ptpn4, Pus3, Pzp2, Rap1a, Rasal2, Rbm39, Rbm41, Retreg1, Rhox5, Rlig1, Rnf24, Rnpc3, Rps6ka3,
Rsl1, Rsrc2, Rundc3b, Samd9l, Samsn1, Sclt1, Septin10, Septin7, Setd1b, Sfrp5, Spp1, Slc39a10, Slc52a3, Slk, Smarca5, Snx25, Sp3, Spire1, Spopl, Spred1, Srgap1, Srsf1, Stard4, Taok1, Tcf12,
Tcf24, Tcf3, Tdrd7, Tead4, Tent2, Timeless, Tjp1, Tlnrd1, Tlr4, Tmem255a, Tmem44, Tmx3, Tnik, Top2b, Tox2, Trim23, Ttc39c, Ube3a, Uimc1, Usp6nl, Usp7, Utp14a, Uty, Vmn2r-ps114, Xlr3b,
Xylt1, Yes1, Zbtb1, Zbtb18, Zc3h12c, Zc3hav1, Zdhhc20, Zfp207, Zfp266, Zfp422, Zfp597, Zfp62, Zfp664, Zfp668, Zfp758, Zfp800, Zfp81, Zfp830, Zfp930, Zfp942, Zfp944, Zfp945, Zfp946, Zfp97, Zfp984

Down-regulated or lower (250):
Mgat3, Lratd1, Lmo4, Clca3a2, H2ac18, Maob, Nkain4, Shank1, Prokr2, Plod3, Pdpn, Pex39, Mmrn2, Ece1, Prkcz, Rims4, Rbp1, Dpp4, Ckmt1, Pdlim3, Angptl7, Wif1, Il18r1, Smim1, Arhgap36,
Gja3, Dcaf12l1, Smoc1, Itgb4, Wnt2, Lsm10, Cd207, Tppp, Bambi, Ecrg4, Igfbp6, Slc26a3, Tagln, Pgcka1, Lsr, Tm4sf5, Actg2, Tcn2, Yif1a, Csrp2, Il11ra1, Krt8, AI464131, Ogdhl, Npr3,
Sdc4, Lsamp, Stard10, Efna5, Tpp1, Slc31a2, Lrfn3, Foxc1, Cpe, Tram1l1, Tm4sf1, Cst9, Mcfd2, Ap1b1, Bicdl1, Ctsh, Egf, Fmo2, E030030I06Rik, Kank1, Mylip, Fat3, Mpped2, Pkhd1l1, Ahsg,
Ptgs1, Ptgfr, Ebf4, Eif6, Nrxn3, Rhobtb1, Apoe, Sost, Chst4, Rims1, Npc2, Ndp, Tm9sf4, Atpsckmt, Ergic3, Enpep, Ctsl, Map6d1, Prss12, Rhou, Cdh11, Tmem14c, Prr15, Tgfbi, Aplp2,
Aqp4, Vtcn1, Radil, B4gat1, AB124611, Mapk4, Slc67a1, Bcap31, Spon1, Folr1, Wnt5a, Lrp2, Slc25a13, Tmem100, Cope, Maged2, Pef1, Slc39a7, Irf6, Cgnl1, Sort1, Smpd3, Pclo, Cpq, Enpp6,
Dmkn, Cxcl16, Pop5, Mmp23, Ildr2, Lgals7, Art4, Ssr2, Vwf, Mfap2, I830077J02Rik, Prdm6, Olfml3, Slc2a10, Trf, Gm826, Cfh, Plscr1l1, Eps8, Sntg2, Il18, Ltbp1, Adam33, Cfap61, Gm12250,
Efemp1, Krt14, Bmx, Bnc1, C1qtnf12, Plvap, P3h1, Lrrc17, Arpp21, Otud1, Cd82, Alg3, Ephb6, Gsta4, Thsd7b, Vps33b, Gria2, Ubxn10, Enpp2, Nipal2, Igfbp5, Slc8a3, Igsf1, Tmem176b, Tecr,
Csrnp3, Pcdh15, Lrpap1, Upk3b, Pcdhb9, Emcn, Sln, Lbp, Ddc, Galnt6, Inhbb, Rcn3, Rarres2, Sdc1, Eaf2, 2010001K21Rik, Edn1, GM21833, Meis2, Tmem176a, Cldn15, Sys1, 2310002L09Rik, Slc35e4, Txndc5,
Bace2, Ptdss1, Ccdc3, Muc16, Gpm6a, Vkorc1, Slc39a8, Smim20, Slc23a3, Zfp811, Tsc22d3, Crb2, Pepd, Sertm1, Cyp2s1, Ch25h, Ppl, Sall1, Xkr8, Gpx7, Arhgap8, Hmcn1, Rspo1, Mzt2, Tmem151a,
Ephb2, Pycr1, Lrrn4, Zfp536, Msln, Tmem108, Gabrg3, Atoh8, Amigo2, Marchf3, Kctd8, Slc37a4, Krt7, Tmem147, Tmed3, Slc4a4, Wnk4, Cytl1, Six1, Il6st, Mgp, Il17re, Apela, Upk1b, A2m
